Gene set: CPC014 A375 6H-BRD-U29336476-10.0
Species: Homo sapiens
Database: Enrichr library LINCS L1000 Chem Pert
Set type: genes differentially expressed after treatment with a drug or compound
Resource: https://clue.io/

Up-regulated or higher (66):
ABR ACAT2 AGRN APOC4 APOE APRT ARHGAP33 ATP2B3 AURKA BCL7C BIRC5 C11orf71 C1orf116 C2CD2L CASP8 CCDC59 CCND2 CDC40 CDC45 CES2 CFAP298 COPS8 DECR2 DNAJC22 DUSP1
EGFR EI24 EPOR FAH FOXC2 GCFC2 GRK3 HNRNPH2 HSPA13 IFT81 ISL1 KCND3 KCNJ12 KCNK7 KDM4C LEPR LILRB3 MEAK7 MOCS2 MTF2 NABP1 NCKAP1 NR0B1 NR0B2 ODR4
P4HA2 PHC1 PLEKHH3 PRCP PRPF18 RAD50 SLC29A1 SYNRG SZRD1 TADA3 TAF1A TCP11L1 UTP25 WASF3 WWOX ZSCAN32

Down-regulated or lower (55):
- AFF1 (ALF transcription elongation factor 1)
- ATP6V0E1 (ATPase H+ transporting V0 subunit e1)
- RACK1 (receptor for activated C kinase 1)
- GJA4 (gap junction protein alpha 4)
- LINC01565 (long independently transcribed non-coding RNA 1565)
- ALX3 (ALX homeobox 3)
- GATA3 (GATA binding protein 3)
- CBS (cystathionine beta-synthase)
- B3GALT1 (beta-1,3-galactosyltransferase 1)
- NPRL2 (NPR2 like, GATOR1 complex subunit)
- EFHD1 (EF-hand domain family member D1)
- POP4 (POP4 ribonuclease P/MRP subunit)
- GH1 (growth hormone 1)
- ADAM17 (ADAM metallopeptidase domain 17)
- RECK (reversion inducing cysteine rich protein with kazal motifs)
- ATXN1 (ataxin 1)
- ATP6V1C1 (ATPase H+ transporting V1 subunit C1)
- ARHGEF17 (Rho guanine nucleotide exchange factor 17)
- TAF6 (TATA-box binding protein associated factor 6)
- MTCL1 (microtubule crosslinking factor 1)
- ATP6V1D (ATPase H+ transporting V1 subunit D)
- DMP1 (dentin matrix acidic phosphoprotein 1)
- AGK (acylglycerol kinase)
- NPAS2 (neuronal PAS domain protein 2)
- BAHCC1 (BAH domain and coiled-coil containing 1)
- ARHGAP25 (Rho GTPase activating protein 25)
- CLEC7A (C-type lectin domain containing 7A)
- ARMH3 (armadillo like helical domain containing 3)
- IGF2R (insulin like growth factor 2 receptor)
- PLSCR1 (phospholipid scramblase 1)
- PCLAF (PCNA clamp associated factor)
- CLIC3 (CLIC family member 3)
- HYAL4 (hyaluronidase 4)
- RUVBL1 (RuvB like AAA ATPase 1)
- GUF1 (GTP binding elongation factor GUF1)
- ALDH7A1 (aldehyde dehydrogenase 7 family member A1)
- CASKIN2 (CASK interacting protein 2)
- DTX2 (deltex E3 ubiquitin ligase 2)
- ZMYM2 (zinc finger MYM-type containing 2)
- LIMK2 (LIM domain kinase 2)
- FGA (fibrinogen alpha chain)
- NMT1 (N-myristoyltransferase 1)
- DYRK1B (dual specificity tyrosine phosphorylation regulated kinase 1B)
- PCM1 (pericentriolar material 1)
- HLA-DMA (major histocompatibility complex, class II, DM alpha)
- DDX19A (DEAD-box helicase 19A)
- ANK2 (ankyrin 2)
- AMIGO2 (adhesion molecule with Ig like domain 2)
- HBB (hemoglobin subunit beta)
- CYP1A1 (cytochrome P450 family 1 subfamily A member 1)
- DENND3 (DENN domain containing 3)
- PTPN1 (protein tyrosine phosphatase non-receptor type 1)
- ARL3 (ARF like GTPase 3)
- EIF4E (eukaryotic translation initiation factor 4E)
- ARHGAP33 (Rho GTPase activating protein 33)
